Organism: Homo sapiens
Source: CM4AI KOLF21J CRISPRi Gene Perturbation Atlas, Harmonizome

Up-regulated genes (242):
GCKR, SLC5A10, ALDH8A1, TWIST1, SLC14A1, MBNL3, TMEM200C, IL5RA, THEM6, RTL9, CARMIL3, STYK1, DUOX1, KLHDC8B, TSHR, TSPAN8, CYP3A7, EDN1, EIF2S1, ADAMTS18, CCK, DPPA5, ARHGEF39, SH2D1B, ERN2,
LRRC73, ZNF641, PRIMA1, UCN, DOK7, DMBT1, ZNF285, HCLS1, FCHO1, FSCN3, AVL9, PLK3, LMX1B, TMEM74B, RPL34, TMEM255A, NIBAN3, TMEM123, ATG16L2, NDP, BASP1, MYOM1, INCA1, ATG13, MKRN3,
LSMEM2, ACKR2, TRPM4, WNT9B, GFI1B, GABRA2, CDH26, SLC7A9, CERS3, HERC6, JPH2, KDM4C, C7, RSPO3, LRRC46, PLEKHA5, CAMLG, GLYATL1B, CYP4A22, WDR64, ACKR4, CETP, PRR15L, FXYD7, SPACDR,
RTN3, CTSF, CAPN11, HRH4, DPEP2, NXPE4, PLPP7, TP53TG5, H3C1, CCNA1, RSBN1, LRRC26, PRSS50, ERICH5, JPH3, NAA11, CATIP, DLEU7, ITGA11, F5, PSPN, VIM, DUSP10, GCSAM, ADAM7,
ZSCAN25, MYL10, IGSF22, DCHS2, CFAP100, FMOD, PCDHB11, MYBPHL, SERF1A, RPS6KB2, NCR3LG1, ADRB2, TIGD3, PRR4, ENTPD6, CMTM5, FGF21, SNRPB, CYP1B1, BTK, MRPS2, SYMPK, IRGM, ZC3H12D, XPNPEP2,
NTN5, ICOSLG, ACE, IP6K3, FIG4, TNR, PFN4, NGF, RP1L1, SYNPO2L, NCR3, ICAM1, SLITRK6, ZNF311, POLR3B, G0S2, KIF5B, FGD1, COX7B2, TNNI3K, NHLRC1, MYO7A, LAMA1, TEX53, LRRK2,
SPTBN5, NTRK1, UBL5, NPIPB12, U2AF1, KDM6B, ABI3BP, RASL10A, RIN1, PLEKHA2, SERPINE1, TNFRSF9, SLC26A4, UBAC2, CIMAP2, CFAP53, NUP107, DPF3, NPTXR, TM6SF1, CRTAM, CDK20, ASB14, ITIH2, C1orf54,
ADAMTSL2, DAO, SYCP1, SGCA, RAPGEFL1, BICC1, SCYL3, U2SURP, ADAMTS4, CCDC83, GUCY1A1, CNTD1, RNASE4, PCDHB9, ITIH6, C7orf33, B3GNT3, PSMA8, CCDC158, ZNF674, CDKN2B, LRRC63, ASIC3, TMEM238, HSDL2,
TFPI, DQX1, PLA2G2C, SPDYE10, RPS28, THOC3, SPDYE12, ERVFRD-1, CD72, PTDSS2, HSD3B7, TRPS1, TMEM102, MYLK2, ZAR1L, SLC38A8, CYP2C18, ADPRH, MPV17, GMFG, COTL1, STK32B, DRC10, KISS1R, SYPL2,
CMKLR1, TTC9B, KCNG2, TF, DNAH12, DRP2, CFAP99, SFN, DTWD1, FAM9C, AZIN2, PROM1, ELOF1, HNRNPA1L2, SLC38A2, SMTNL1, SMIM36

Silenced gene: RTEL1
